LJP005 HA1E 24H-enzastaurin-10
Homo sapiens, Enrichr library LINCS L1000 Chem Pert

Set type: genes differentially expressed after treatment with a drug or compound
Resource: https://clue.io/

Up-regulated or higher (27):
ANKRD10, ARL4C, BEX4, BHLHE41, CAMK2N1, CCL4, CCND2, DDIT4, DUSP5, ETV1, FAH, FASN, GPX4, GSTT1, INSIG1, LOC100505650, OPN3, PIK3R3, PXMP2, RAB20, SCD, SOX4, SPON1, SPRY2, TSC22D1,
TSPAN12, VDAC1

Down-regulated or lower (62):
APOD AQP3 ASNS ATP1B1 ATP6V0E2 BAG2 CCDC59 CD44 CKAP4 CLIC4 COL9A3 CSRP2 CXCL14 DKK1 DLC1 DSP EDN1 EIF2S3 EIF5A ENPP2 FADS3 FKBP11 GOLGA8A HAPLN1 IFITM2
IFITM3 IGFBP3 KLF4 KRT14 LOX LPAR1 MAP1B MBP MFAP5 MOK MT1E MT1F MT1HL1 MT1X NIBAN1 NRIP1 NRN1 OAT PLEKHB1 PLK2 PLOD2 POLR2L POSTN POU2AF1 PTX3
REXO2 SEMA3C SERPINE1 SMURF2 STK39 TCN1 TIMP3 TUBB2A TUBB3 UBE2S UCHL1 UGCG
